Organism: Rattus norvegicus
Source: Enrichr library DrugMatrix
Set type: genes differentially expressed in rat or human cells and tissues after a compound
Resource: https://ntp.niehs.nih.gov/drugmatrix/

Up-regulated or higher (305):
Mgp, Selenoh, Luc7l2, Cbr4, Rpsa, Ezr, Hdip1, Ndufb10, Tnfrsf12a, Uqcc2, Bckdhb, Wfdc2, Tmlhe, Mrpl41, Eif4a1, Cox14, Rpl12, Dnpep, Ndufb7, Cox7a2l, Echs1, Gng13, Rpl39, Adra1b, Mtx2,
Timm21, Ldhd, Rps10, Mrps5, Manba, Ostf1, Kmt2b, Ftcd, Psmb7, Tbca, Trpm7, Rnf128, Defb1, Lrp2, Rps6, Eif2s1, Ciao2a, Ilk, C1h11orf58, Rbm39, Slc29a3, Lynx1, Isyna1, Pklr, Rpl21,
Pdcd6, Nme2, Gchfr, Fxyd2, Tacr1, Trir, Dnajc15, Ndufa10l1, Ugp2, Vipr1, Mrps33, Ppp1r1a, Hbs1l, Atp6v1f, Ubl3, Hmgb1, Tollip, Atp5pb, Mpc1, Pth2r, Psme4, Polr2g, Rps17, Akr1b1, Glrx3,
Hsd17b10, Khk, Itpa, Fmc1, Ephx2, C1h11orf98, Amfr, Bola1, Kgd4, Rps3a, Zfand6, Naxe, Klk1b3, Timm13, Ncbp1, Apoo, Tpd52l2, Aspa, Tff3, Ndufv2, Zfyve21, Rps20, Tsen15, Sod1, Tmem223,
Faap24, Nit2, Psma4, Spp1, Cmbl, Pitpnb, Qser1, RGD1565157, Nedd8, Paxx, Cope, Ppa1, Prpf4b, Abhd8, Tagln2, Mcee, Ibsp, Rsl1d1, Mrps23, Cct2, Dus1l, Igfbp3, Mat2b, Ivd, Rarres2,
Ndufb11, Hspa8, Tmem147, Cxhxorf38, Mrpl32, Hnmt, Ghdc, Rexo2, Psmb10, Mrpl28, Dusp2, Rps15, Plrg1, Prpsap2, Anxa5, Bcl7c, Wnk4, Sptlc1, Slc25a45, Napg, S100a1, Cox7b, Psma6, Wls, Dnaja2,
Sft2d1, S100a4, Ephx1, Tmed7, Rpl29, Arl2bp, Cisd1, Nptxr, Crb3, C18h18orf32, Tpm2, Hacl1, Rpl32, Txn1, Ndufa5, Sfr1, Hprt1, Ankrd13c, Rab11a, Cltrn, Atp6v1h, Mif, C5h1orf174, Uso1, Slc7a12,
Ldhal1, Gsta2, Gnpnat1, Prp2, Msrb1, Fam180a, Acta2, Ndufs7, Rps5, Rangrf, Prdx2, Ppie, Thap4, Rapgef5, Psmc2, Tmem208, Rps11, Rpl6, Gstp1, Capn15, Ddit4l, Pcmtd2, Mrpl17, Rps19, Bnip3l,
Ctsl, Dars1, Sar1b, Mrpl21, Zfp746, Map2k5, Ndufs2, Mrpl16, Selenof, Eif2s2, Pacc1, Gnmt, Rps8, Msl1, Hddc3, Spp2, Rbis, Zfp469, Nubp1, Ube2b, Psmb4, Dapk1, Lime1, Ppp1r36, Pfdn1,
Snrnp27, Npc2, Vps29, Fars2, Snn, Edf1, Atp5f1c, Ndufb8, Tgoln2, Mgst1, Use1, Mcrip2, Atp6v0b, Crem, Trak1, Ipo7, Tmed2, Serf2, Wdr36, Sub1, Septin4, Akr1c14, Pnpt1, Cryab, Sars1,
Calm2, Ggh, Psmb3, Ldha, Hdhd2, Tyrobp, Ldhb, Erlin1, Banf1, Son, Vps51, C10h1orf35, Araf, Enpep, Yrdc, Anxa1, Tmem256, Trim28, Clns1a, Pip4k2c, Card19, Katnbl1, Aif1, Kdelr2, Psma2,
Psma5, Mrpl53, Tmem11, Snapin, RGD1564906, Hspe1, Atp5mc1, Kcna2, Uqcrh, Psme1, Pdcd2, Cxcl12, Eef1b2, Tepsin, Pop5, Odc1, Cox5a, Ran, Baz1b, Timm10, Mgat3, Mrpl9, Mdh2, Rnaset2, Hmga2,
Rpl35a, Gnb1, Pfdn5, Grpel1, Amacr

Down-regulated or lower (295):
Kmt5a, Phb2, Atrnl1, Gucy1b2, Mpst, Slc7a7, Dgkg, Coa5, Myh9, Hmgn1, Gclc, Slc4a4, Calml4, Slc3a2, Pxmp4, Ranbp1, Acadm, Cpq, Pttg1ip, Proc, Pecr, Fth1, LOC302085, Cltc, Immt,
Cpt1a, Bckdk, Prelid1, Ndrg1, Glod5, Mpp1, Tgm2, Abhd17c, Tln1, Secisbp2l, Ccdc47, Acss2, Tpt1, Gdi2, Slc16a1, Ccni, Psat1, Igfbp5, Parp16, Nit1, Sesn1, Ehd1, Eps8, Fbln5, Slc17a5,
Epcam, Pdia3, Zeb1, Timm17a, Cd74, Dlat, Lamp1, Cycs, Tubb4b, Cideb, Psmd2, Hk1, Pnpla2, Abhd14b, Csde1, Plpp3, Btg2, Rnf7, Dao, Dusp3, Nedd4, Smad5, Kiaa1191, Ahcy, Hadh,
Acaa2, Rnf5, Tsen34, Klf9, Ppp1cc, Sert1, Uqcrc2, Sparc, Prph, Plcg1, Arid2, Prkar2a, Grhpr, Galnt11, Ctdsp1, Map3k12, Igsf11, Slc22a5, Rnf10, Tpp1, Cotl1, Copz1, Ddx6, Folr1, Fads1,
Dst, Thada, Pdk2, Slc22a1, Pnrc1, Rmnd5a, Dhtkd1, Ltbp4, Tsc22d1, Cyp2e1, Degs1, Gpx3, Copb2, Palm2akap2, Atp1b1, Ubqln1, Rbpms2, Snw1, Camk2n1, Stard7, Slc25a3, Fbp1, Cdc50a, Tpcn1, Rnf19a,
Gatm, Slc6a8, Dmgdh, Mrps7, Cisd3, Cpd, Atp6v1c1, Anpep, Pck1, Akr1a1, Irf2bpl, Vdac3, Slc22a18, Map4k3, Tuba1b, Plpbp, Ppp2r1b, Pyroxd2, Slc3a1, Rpl23, RT1-Da, Mrfap1, Fmo1, Ppfibp1, Pccb,
Pgrmc1, Cryz, Rab29, Gc, Glb1, Espn, Gabarap, Wsb2, Lrpap1, Eps8l2, Vdac2, Aldh6a1, Hao2, Acsm2, Plekhb2, Nfib, Haao, Tcp1, Bcas2, Adh1c, Marchf6, Glmp, Sdcbp, Nlgn2, Atp6ap2,
Dusp7, Agxt2, Akr7a3, Bri3, Slc22a2, Wbp2, Nherf1, Sptbn1, Fat1, Apcs, C17h6orf62-ps1, Srsf5, Hnrnpm, Med25, Chd4, Plac8, Niban2, Abca2, Snx3, Psph, Sostdc1, Rere, Crat, Nr2f2, Selenop,
Hnrnpa1, Atp5f1a, Zfp36l1, Trim35, Hspa2, Crtap, Clp1, Tmed10, Zfp36, Ptcd3, Cdk19, Sc5d, Clpx, Acy1, Eci3, Egf, Hadhb, Cfl1, Cxxc5, Ivns1abp, Plekha1, Nrep, Eif4g2, Dcxr, Apoe,
Gprc5c, Spon1, Acox1, Ppm1b, Sf3b2, Tmem41a, Umod, Canx, Paqr6, Slc37a4, Fbxw11, Top1, Dmac2, Slc39a8, Wdfy1, Dio1, Gsta3, Lman1, Cdc42, Dpp7, Churc1, G6pc1, Ckap5, Tmbim6, Eif5,
Tmed9, Calb1, Ren, Aadat, H1f0, Pgk1, Gstt3, Smpd1, Tns1, Maf, Tmem127, Minpp1, Inmt, Nat8f3, Rab11b, Cndp1, Slc22a12, Cdh1, Pah, Anp32e, C13h1orf115, P4hb, Plpp2, Pnp, Egln1,
Lamp2, Ak3, Mrps35, Dram2, Papss2, Txnip, Cela1, Cx3cl1, Gapvd1, Ctbp1, Pcbp1, Nlrp6, Slc25a10, Slc27a2, Copa, Atp5mc3, Hspa5, Bkgd, Rnasek, Furin

Gene set: Acetazolamide-250 mg/kg in Corn Oil-Rat-Kidney-5d
